Organism: Homo sapiens
Source: Harmonizome dataset NIBR DRUG-seq U2OS MoA Box Gene Expression Profiles
Set type: drug perturbation
Association: gene-drug perturbation associations by differential expression of gene following drug perturbation
Measurement: gene expression by RNA-seq

Increased expression (17):
- RPS15A (ribosomal protein S15a)
- GNAS (GNAS complex locus)
- APRT (adenine phosphoribosyltransferase)
- RPS4X (ribosomal protein S4 X-linked)
- FAU (FAU ubiquitin like and ribosomal protein S30 fusion)
- RPLP2 (ribosomal protein lateral stalk subunit P2)
- RPS11 (ribosomal protein S11)
- JPT1 (Jupiter microtubule associated homolog 1)
- DDTL (D-dopachrome tautomerase like)
- TMSB10 (thymosin beta 10)
- RPS21 (ribosomal protein S21)
- LSM7 (LSM7 homolog, U6 small nuclear RNA and mRNA degradation associated)
- UQCRQ (ubiquinol-cytochrome c reductase complex III subunit VII)
- PHPT1 (phosphohistidine phosphatase 1)
- RPS9 (ribosomal protein S9)
- CHCHD2 (coiled-coil-helix-coiled-coil-helix domain containing 2)
- SSR4 (signal sequence receptor subunit 4)

Decreased expression (2):
HEG1 TSPYL1

Gene list: AC-40-KV26_0.1uM
Dose=0.1uM, Felodipine, Calcium Channel Blockers targeting CACNA1C, CACNA1D, CACNA1S, CACNA1A, CACNA1E, CACNB1, CACNB4, CACNG1 (Novartis, 3333)
Link: https://pubchem.ncbi.nlm.nih.gov/compound/3333
